# CPC004 PC3 6H-ouabain-10.0

Organism: Homo sapiens
Source: Enrichr library LINCS L1000 Chem Pert
Set type: genes differentially expressed after treatment with a drug or compound
Resource: https://clue.io/

Up-regulated or higher (130):
ABCD3, ACAP1, ACSF2, ADRA2A, AGO2, ALDH18A1, ALDH6A1, AMDHD2, ANGPTL2, AP2S1, APOE, APOO, AQP1, ARHGAP28, ARHGAP33, ARHGAP35, ARID5B, ASCL1, ASPA, ATF1, ATP11A, ATP1A1, ATP5F1D, ATP5MJ, ATXN10,
AURKA, B4GALT4, BAHCC1, BATF, BCR, BICD1, BRS3, BTBD3, C11orf71, C1QB, CACNG4, CACNG5, CALD1, CAPN10, CARMIL1, CCDC59, CCDC81, CCNC, CCND2, CD44, CEP72, CHD8, CHML, CHMP1B, CLDN7,
CNPY2, COL1A1, DHTKD1, DIP2C, DLAT, DOCK9, DSG2, DUS4L, EEF1A2, EID1, EMC7, EN1, ERAP1, ESR1, FBXL12, FZD3, GAPVD1, GPR107, GTF2H2B, H2BC4, HCK, HEMK1, HIPK3, HNF4A, HNF4G,
HNRNPF, HNRNPH3, IL13RA1, IPO7, JPT2, KIR3DL1, LAP3, LINC00115, LOC100499177, LOXL3, MBNL1, METTL16, MYOZ2, NABP1, NOS3, NOTCH1, NPAS1, NPR2, NPTN, NPTX1, NRF1, OR2B2, PCNX1, PHKB, PMVK,
PPIL2, PRCP, PROM1, PSMA2, PWP1, QTGAL, RAD50, RAP1GAP, RAP2A, REG1CP, RNGTT, RPAIN, RPL28, RUNX3, SHCBP1L, SLC7A6, SMYD3, SYK, TAF1A, TAFAZZIN, TBC1D1, TGM1, TGM2, TPI1, TSKU,
UBE2C, UBQLN2, ZBTB3, ZNF148, ZNF512B

Down-regulated or lower (89):
ABCC6 ABCC8 ABCG1 ABHD14A ABHD6 ACTL7A ADAM23 ADAR ADCK2 ALX4 ANKRA2 ANKRD2 ANKRD27 ANKRD46 ARHGAP11A ATP2B3 ATP6V1E1 ATXN7L1 BLNK BLOC1S1 BMP8B BNIP3L C2 CACNB1 CACNB2
CADM4 CAPRIN1 CAT CCN2 CCNK CD4 CENPC CLDN11 CLOCK CLPTM1 CRB1 DALRD3 DCAF7 DCTN1 DICER1 DOCK6 EGFR EML3 ERG28 ERLIN2 FAM53B FBXO38 FKBPL FMO5 FTSJ1
GFPT1 GNAS GNAT1 GSTZ1 HBQ1 HESX1 HGFAC HOXD11 HSPH1 HUS1 IGF2R IGFBP1 IGFBP6 IL6 ILK ITGB4 KDR LPGAT1 LYRM1 MAPKAPK2 MELK MTMR7 MVB12B NPEPL1 NUS1P3
PFKL PHGDH PLSCR1 RECK RUVBL1 SLC75A1 SYPL1 TASOR TCF20 THNSL1 TMEM109 ZNF500 ZNF573 ZNF821
